Organism: Homo sapiens
Source: Harmonizome dataset Carcinogenome Chemical Perturbation Carcinogenicity Signatures
Set type: small molecule perturbation
Association: gene-small molecule perturbation associations by differential expression of gene following small molecule perturbation
Measurement: gene expression by L1000 assay

Increased expression (22):
MLLT11, NUDT9, SUV39H1, MYLK, MSRA, NR3C1, UBQLN2, PPARG, MAP7, ADGRG1, PSMB8, SMIM40, SFTPB, TNIP1, CYCS, SOCS2, SSBP2, PHKA1, CDC45, LAMTOR3, SLC9B2, CHN1

Decreased expression (21):
TLCD3A, USP6NL, RPN1, SLC25A13, TARBP1, ZNF586, RAI14, TRIB3, PPP2R3C, CAB39, TLR4, OXA1L, MAP4K4, TLE1, COPG1, PKIG, HSPBAP1, ZFC3H1, DNAJC17, RFC2, KIFBP

Gene list: CRCGN010_HEPG2_24H:L02
edaravone 20.1 um perturbation at 24 h in HEPG2 (Carcinogenome)
